Set: FCGR1A
Species: Homo sapiens
Database: Harmonizome dataset LINCS L1000 CMAP CRISPR Knockout Consensus Signatures
Description: Fc fragment of IgG, high affinity Ia, receptor (CD64). This gene encodes a protein that plays an important role in the immune response. This protein is a high-affinity Fc-gamma receptor. The gene is one of three related gene family members located on chromosome 1. [provided by RefSeq, Jul 2008] (NCBI Entrez Gene Database, 2209)
Link: https://ncbi.nlm.nih.gov/gene/2209
Set type: gene perturbation
Association: gene-gene associations by differential expression of gene A following perturbation of gene B
Measurement: gene expression by L1000 assay

Increased expression (250):
SRC, DNAJA3, RPS4Y1, MX1, IFI44L, CYP4B1, KRT23, S100A8, ISG15, S100A9, SIRPA, APOD, IFI6, PCNA, CA2, HPGD, PXDN, IFI27, TCN1, ALDH1A1, AZGP1, FABP4, IFIT1, OAS3, KRT7,
IFIT3, TRIM22, PSCA, IFI44, KRT14, MMP2, C3, KRT17, B4GALT5, KRT81, OAS2, RSAD2, SEMA3C, MMP9, ALAS1, MX2, AKAP12, OAS1, LY6E, CXCL10, SERPINB5, LGALS3BP, BTG1, ACTN1, GDF15,
GPNMB, CLDN1, INA, XAF1, MMP10, TNFRSF21, GBP1, SLC23A2, ZMIZ1, KAZN, PTN, UPK1B, DRAM1, PRNP, TRIB3, CYB5A, HMOX1, JUP, TP63, ACTG2, CD40, TOX3, PBX1, ANPEP, FN1,
CXADR, TSPO, COL4A6, PTPRE, GOLGA8A, TNC, CCN2, CXCL11, GAS1, MMP7, NFATC3, STIP1, HSD17B2, PLCXD1, CHI3L1, CFB, KRT5, CXCL1, TGFBR3, PPL, TBC1D8, HBEGF, SPR, FNDC3B, CHGB,
IRF9, TMEM51, ITGA6, CEACAM6, PLXNB2, PTPN13, ADGRG6, SYNM, BCAP31, SAMD4A, FADS3, GABRP, EIF5A, ARNT2, FBN2, CTSA, MLXIP, FLNA, OXA1L, COL4A5, CAV1, GLS, NEAT1, TNFSF10, CSTA,
LYZ, BAMBI, PIP, PPP1R3C, SFRP1, PFKFB3, A2M, GPX2, TFRC, STAT6, KANK1, STX3, PMP22, DDX3Y, ABCC1, CEBPB, GLA, CCND2, TNFAIP2, DNAJB6, RPN2, CD9, NUPR1, SNRPB, RGL1,
RIN2, MFAP5, IFIH1, SH3BGRL, PRAME, KCNN4, NIT1, MBOAT7, LHFPL2, RTP4, RAB13, NSFL1C, RBMS1, CFH, SLC27A3, SPART, UBE2L6, SLC6A8, BTG3, ACADVL, SLC12A2, CSNK1E, CKAP4, FUT1, SEZ6L2,
IL1RN, DOCK4, TAP1, AKR1C3, FHOD3, EPHA2, RTN2, IDH3B, LTB, SSPN, RPL10, KCNK3, KIAA0930, MTCL1, SNAP25, CANT1, TUBA4A, TENT5A, DUSP4, HERC6, GSN, PKD1P1, LITAF, TSPAN13, NPIPA1,
NTS, SIK1, EMP1, AGRN, SERPINB3, PTPRM, SMAD3, LRP12, IRF7, PAFAH1B1, SOX9, PROM1, CDKN1A, SERPINB2, ACTN4, SCPEP1, TXNDC9, HSPA4L, UBE2I, CYP26B1, CCL2, AMIGO2, TNFRSF10B, CRIM1, RGCC,
SYNE2, KDM5D, MYC, GATA2, HSPG2, PLXNA1, BST2, MIA, NBEA, COPA, ELANE, TNS1, FST, CD164, PAX5, FLRT3, S100A4, DCHS1, TMED9, FGFR1, CDC37, EPB41L1, TIMP1, DDX21, JAK1

Decreased expression (250):
TLR4, CPVL, SIRT3, RPA3, ZIC1, ZDHHC4, TENT5C, XIC, IKZF1, ECI2, CLIC3, TXNIP, LEFTY1, TMEM38B, RNASE6, CEP70, TSPAN7, ERAP2, PACSIN3, PAEP, LSM5, ATP8A1, CDCA4, ADD3, CTSK,
DCXR, SLC25A46, COG2, CHN2, FYB1, SURF1, NAMPT, ALDH6A1, CCNI, GNAS, CDH1, TFDP2, SUCLG2, DMAC2L, HSD17B8, TCEA1, FBXL5, GREB1, ZBTB18, PTP4A2, PTTG1, CD302, KRCC1, SALL1, EFNB2,
KCNJ16, PITPNC1, MAL, ADH5, PCCA, TMEM176B, SLC39A8, H1-2, PLGRKT, ADK, HDDC2, MAP2K6, WDR45, MAGEA12, AOC1, ALDH8A1, TADA2A, CHKB, OARD1, IL2RG, LCP2, CD3D, TMEM176A, ODC1, UGT2B17,
TOMM20, LY86, IGFBP5, AKAP7, RNF141, ERLIN2, SLC30A9, SLC26A3, LYRM1, CHST2, BAG2, ATRAID, ATP5F1E, IGF2BP3, NVL, HMGN2, TNFRSF17, ITGA4, SCN3A, NGRN, FECH, RASGRP1, NID2, SORD, GATD3,
FABP1, SERPINA1, TRMT5, FAM117A, SFTPB, PMP2, DENND2D, RIOX2, CRYL1, ADI1, ABHD4, SRBD1, FKBP5, ANP32B, EBAG9, RBM34, SAT1, SEC11A, GNG10, HSDL2, SLC6A1, PHYH, DPYD, ENDOG, LSM6,
PRDX2, MYL6B, CXCL12, SET, ANAPC13, HMGB2, LRRC17, ANKRD10, AKR7A2, RETREG1, PMS2P5, SELENOW, TSPAN12, TNNC1, ARL3, HACD1, AGR2, TMEM106B, TAF9B, MYL5, ASS1, RMDN1, NEBL, ITM2A, SERPINI1,
NIPSNAP2, EIF2AK2, BTF3P11, MSRB2, AVL9, FAIM, RWDD2B, SGPP1, CAB39, MPC1, CR2, APOBEC3B, PDE1A, ARHGAP15, CHMP6, AGA, UGDH, ELL2, NCOA1, CD3E, CDA, UFSP2, ELOVL6, FBXO11, CLDN3,
ANXA6, PPT1, SLC25A15, POMZP3, TSHR, NUDT6, RGS10, P2RX5, FKBP3, NKX2-1, NLGN4X, PAAF1, GPR88, GALC, PELI2, NUDT1, UBE2V2, ADPRM, VDAC3, CD1D, APOM, DNASE1L3, SIGIRR, DHRS11, SFTPA2,
SRPK2, RCAN1, BPHL, MAGEB2, GSTZ1, TFF1, SLC5A6, NEK2, ABHD11, SIRT5, CDC20, HTATIP2, ZFAND1, PPP1R2, MIOS, CEP57, NMRK1, TMT1A, TOX, NPR3, MZB1, CDV3, CD1E, PPBP, COX17,
PTPN22, NUDT21, CCNA2, STYXL1, ARL4A, MTARC1, COA1, LYRM4, LZTFL1, POLD2, NFU1, EPHB2, RPS5, NMU, SHLD2, COX15, TPTE, THOC7, C11orf71, BIN2, SELL, APOLD1, CD27, METTL18, ERAL1
